CRCGN010_HEPG2_24H:G03
Homo sapiens, Harmonizome dataset Carcinogenome Chemical Perturbation Carcinogenicity Signatures

4,4'-ddt 10.05 um perturbation at 24 h in HEPG2 (Carcinogenome)

Set type: small molecule perturbation
Association: gene-small molecule perturbation associations by differential expression of gene following small molecule perturbation
Measurement: gene expression by L1000 assay

Increased expression (41):
ABCC5, LCN2, DYNLT3, P4HTM, MSRA, ATP11B, BACE2, MLLT11, PRR15L, EPHB2, GSTZ1, KLHL9, CXCL2, NFATC4, CCL2, NOTCH1, RPP38, CHMP6, HERC6, NR1H2, PEX11A, LPAR2, PFKL, GPER1, TEX10,
MAPKAPK2, PHKG2, PGAM4, RRS1, NMU, TIAM1, P2RY6, IKZF1, SSBP2, TPD52L2, DEFA6, CAMSAP2, EGF, FLRT1, DPEP1, CHN1

Decreased expression (22):
- OXA1L (OXA1L mitochondrial inner membrane insertase)
- LDHD (lactate dehydrogenase D)
- CNDP2 (carnosine dipeptidase 2)
- HERPUD1 (homocysteine inducible ER protein with ubiquitin like domain 1)
- RPS4Y1 (ribosomal protein S4 Y-linked 1)
- PCNA (proliferating cell nuclear antigen)
- CDC20 (cell division cycle 20)
- ITFG1 (integrin alpha FG-GAP repeat containing 1)
- HSD17B11 (hydroxysteroid 17-beta dehydrogenase 11)
- CCNB2 (cyclin B2)
- NT5DC2 (5'-nucleotidase domain containing 2)
- IARS2 (isoleucyl-tRNA synthetase 2, mitochondrial)
- DDX3Y (DEAD-box helicase 3 Y-linked)
- SNX11 (sorting nexin 11)
- CSK (C-terminal Src kinase)
- ITGB1BP1 (integrin subunit beta 1 binding protein 1)
- PKIG (cAMP-dependent protein kinase inhibitor gamma)
- RNF167 (ring finger protein 167)
- CA4 (carbonic anhydrase 4)
- CCNH (cyclin H)
- TM9SF3 (transmembrane 9 superfamily member 3)
- DCK (deoxycytidine kinase)
